Organism: Homo sapiens
Source: Enrichr library HDSigDB Human 2021
Set type: gene signatures collected for Huntington's disease research
Resource: https://www.hdinhd.org/

Genes (55):
- AGO2 (argonaute RISC catalytic component 2)
- AIF1L (allograft inflammatory factor 1 like)
- AKAP9 (A-kinase anchoring protein 9)
- CWC22 (CWC22 spliceosome associated protein)
- DDX6 (DEAD-box helicase 6)
- ERGIC1 (endoplasmic reticulum-golgi intermediate compartment 1)
- F2R (coagulation factor II thrombin receptor)
- FHIP1B (FHF complex subunit HOOK interacting protein 1B)
- FMOD (fibromodulin)
- FUT9 (fucosyltransferase 9)
- HNRNPU (heterogeneous nuclear ribonucleoprotein U)
- HOXB2 (homeobox B2)
- HTR2C (5-hydroxytryptamine receptor 2C)
- IGFBP5 (insulin like growth factor binding protein 5)
- KDM5A (lysine demethylase 5A)
- MALAT1 (metastasis associated lung adenocarcinoma transcript 1)
- MC2R (melanocortin 2 receptor)
- NAA15 (N-alpha-acetyltransferase 15, NatA auxiliary subunit)
- NFYA (nuclear transcription factor Y subunit alpha)
- PPARGC1A (PPARG coactivator 1 alpha)
- PRP4K (pre-mRNA processing factor kinase PRP4K)
- SERPINA1 (serpin family A member 1)
- SLC13A3 (solute carrier family 13 member 3)
- SLC2A1 (solute carrier family 2 member 1)
- SSR1 (signal sequence receptor subunit 1)
- SST (somatostatin)
- SYNE1 (spectrin repeat containing nuclear envelope protein 1)
- SYP (synaptophysin)
- USP17L1 (ubiquitin specific peptidase 17 like family member 1)
- USP17L10 (ubiquitin specific peptidase 17 like family member 10)
- USP17L11 (ubiquitin specific peptidase 17 like family member 11)
- USP17L12 (ubiquitin specific peptidase 17 like family member 12)
- USP17L13 (ubiquitin specific peptidase 17 like family member 13)
- USP17L15 (ubiquitin specific peptidase 17 like family member 15)
- USP17L17 (ubiquitin specific peptidase 17 like family member 17)
- USP17L18 (ubiquitin specific peptidase 17 like family member 18)
- USP17L19 (ubiquitin specific peptidase 17 like family member 19)
- USP17L2 (ubiquitin specific peptidase 17 like family member 2)
- USP17L20 (ubiquitin specific peptidase 17 like family member 20)
- USP17L21 (ubiquitin specific peptidase 17 like family member 21)
- USP17L22 (ubiquitin specific peptidase 17 like family member 22)
- USP17L24 (ubiquitin specific peptidase 17 like family member 24)
- USP17L25 (ubiquitin specific peptidase 17 like family member 25)
- USP17L26 (ubiquitin specific peptidase 17 like family member 26)
- USP17L27 (ubiquitin specific peptidase 17 like family member 27)
- USP17L28 (ubiquitin specific peptidase 17 like family member 28)
- USP17L29 (ubiquitin specific peptidase 17 like family member 29)
- USP17L3 (ubiquitin specific peptidase 17 like family member 3)
- USP17L30 (ubiquitin specific peptidase 17 like family member 30)
- USP17L4 (ubiquitin specific peptidase 17 like family member 4)
- USP17L5 (ubiquitin specific peptidase 17 like family member 5)
- USP17L6P (ubiquitin specific peptidase 17 like family member 6, pseudogene)
- USP17L7 (ubiquitin specific peptidase 17 like family member 7)
- USP17L8 (ubiquitin specific peptidase 17 like family member 8)
- WNK1 (WNK lysine deficient protein kinase 1)

Gene list: Expression In Cerebellum Of 4 Wk SCA1 Spinocerebellar Ataxia 1 Mice GSE2867
Study: GSE2867
